LJP007 A375 24H-KIN001-266-10
Homo sapiens, Enrichr library LINCS L1000 Chem Pert

Set type: genes differentially expressed after treatment with a drug or compound
Resource: https://clue.io/

Up-regulated or higher (96):
- DUSP3 (dual specificity phosphatase 3)
- SPRY1 (sprouty RTK signaling antagonist 1)
- HMGCS1 (3-hydroxy-3-methylglutaryl-CoA synthase 1)
- MSMO1 (methylsterol monooxygenase 1)
- FDPS (farnesyl diphosphate synthase)
- HOPX (HOP homeobox)
- ACBD3 (acyl-CoA binding domain containing 3)
- FST (follistatin)
- THBS2 (thrombospondin 2)
- CES1 (carboxylesterase 1)
- C14orf132 (chromosome 14 open reading frame 132)
- HSD17B7 (hydroxysteroid 17-beta dehydrogenase 7)
- FGG (fibrinogen gamma chain)
- ALDOC (aldolase, fructose-bisphosphate C)
- ME2 (malic enzyme 2)
- ACLY (ATP citrate lyase)
- ITGA7 (integrin subunit alpha 7)
- DHCR7 (7-dehydrocholesterol reductase)
- ME1 (malic enzyme 1)
- FN1 (fibronectin 1)
- PAIP1 (poly(A) binding protein interacting protein 1)
- ACSL3 (acyl-CoA synthetase long chain family member 3)
- DCLK1 (doublecortin like kinase 1)
- PDGFRL (platelet derived growth factor receptor like)
- PLN (phospholamban)
- GPNMB (glycoprotein nmb)
- MFAP5 (microfibril associated protein 5)
- SRPX (sushi repeat containing protein X-linked)
- GULP1 (GULP PTB domain containing engulfment adaptor 1)
- TKT (transketolase)
- H1-0 (H1.0 linker histone)
- ERG28 (ergosterol biosynthesis 28 homolog)
- AHNAK2 (AHNAK nucleoprotein 2)
- PIR (pirin)
- NTRK2 (neurotrophic receptor tyrosine kinase 2)
- G6PD (glucose-6-phosphate dehydrogenase)
- GPX3 (glutathione peroxidase 3)
- S100A8 (S100 calcium binding protein A8)
- FTH1 (ferritin heavy chain 1)
- PHLDA2 (pleckstrin homology like domain family A member 2)
- ACAT2 (acetyl-CoA acetyltransferase 2)
- DHCR24 (24-dehydrocholesterol reductase)
- SFRP4 (secreted frizzled related protein 4)
- CYP51A1 (cytochrome P450 family 51 subfamily A member 1)
- FDFT1 (farnesyl-diphosphate farnesyltransferase 1)
- NOL3 (nucleolar protein 3)
- HMGCR (3-hydroxy-3-methylglutaryl-CoA reductase)
- PGGHG (protein-glucosylgalactosylhydroxylysine glucosidase)
- NSDHL (NAD(P) dependent 3-beta-hydroxysteroid dehydrogenase NSDHL)
- SC5D (sterol-C5-desaturase)
- NEU1 (neuraminidase 1)
- TM7SF2 (transmembrane 7 superfamily member 2)
- MAGEA3 (MAGE family member A3)
- SQSTM1 (sequestosome 1)
- FASN (fatty acid synthase)
- MVD (mevalonate diphosphate decarboxylase)
- LDLR (low density lipoprotein receptor)
- LIMCH1 (LIM and calponin homology domains 1)
- EBP (EBP cholestenol delta-isomerase)
- ATP2B4 (ATPase plasma membrane Ca2+ transporting 4)
- CHRDL1 (chordin like 1)
- FHL1 (four and a half LIM domains 1)
- TMEM41B (transmembrane protein 41B)
- IDH1 (isocitrate dehydrogenase (NADP(+)) 1)
- VAT1 (vesicle amine transport 1)
- NT5E (5'-nucleotidase ecto)
- IDI1 (isopentenyl-diphosphate delta isomerase 1)
- SREBF2 (sterol regulatory element binding transcription factor 2)
- SQLE (squalene epoxidase)
- RPS4Y1 (ribosomal protein S4 Y-linked 1)
- MAFB (MAF bZIP transcription factor B)
- RRBP1 (ribosome binding protein 1)
- PPL (periplakin)
- HMOX1 (heme oxygenase 1)
- KYNU (kynureninase)
- SVIL (supervillin)
- BZW2 (basic leucine zipper and W2 domains 2)
- FADS2 (fatty acid desaturase 2)
- ASPN (asporin)
- PNPLA3 (patatin like domain 3, 1-acylglycerol-3-phosphate O-acyltransferase)
- VSIG4 (V-set and immunoglobulin domain containing 4)
- INSIG1 (insulin induced gene 1)
- MAGEA6 (MAGE family member A6)
- SCD (stearoyl-CoA desaturase)
- FADS1 (fatty acid desaturase 1)
- HACD1 (3-hydroxyacyl-CoA dehydratase 1)
- FABP4 (fatty acid binding protein 4)
- APOC1 (apolipoprotein C1)
- KRT15 (keratin 15)
- DBI (diazepam binding inhibitor, acyl-CoA binding protein)
- TBC1D9 (TBC1 domain family member 9)
- LMO3 (LIM domain only 3)
- LSS (lanosterol synthase)
- MLLT11 (MLLT11 transcription factor 7 cofactor)
- MEF2C (myocyte enhancer factor 2C)
- PRUNE2 (prune homolog 2 with BCH domain)

Down-regulated or lower (75):
- ADD3 (adducin 3)
- ADGRG2 (adhesion G protein-coupled receptor G2)
- ANK3 (ankyrin 3)
- ATP1B3 (ATPase Na+/K+ transporting subunit beta 3)
- ATP8A1 (ATPase phospholipid transporting 8A1)
- BCL2L1 (BCL2 like 1)
- CA2 (carbonic anhydrase 2)
- CCL4 (C-C motif chemokine ligand 4)
- CCL5 (C-C motif chemokine ligand 5)
- CCND1 (cyclin D1)
- CCR7 (C-C motif chemokine receptor 7)
- CDC42 (cell division cycle 42)
- CLC (Charcot-Leyden crystal galectin)
- CXCL8 (C-X-C motif chemokine ligand 8)
- DSP (desmoplakin)
- ECI2 (enoyl-CoA delta isomerase 2)
- EED (embryonic ectoderm development)
- ENPP2 (ectonucleotide pyrophosphatase/phosphodiesterase 2)
- FCN1 (ficolin 1)
- FGF2 (fibroblast growth factor 2)
- GNLY (granulysin)
- GRIA2 (glutamate ionotropic receptor AMPA type subunit 2)
- GRWD1 (glutamate rich WD repeat containing 1)
- GZMA (granzyme A)
- GZMB (granzyme B)
- HOXB2 (homeobox B2)
- HOXB6 (homeobox B6)
- HOXB7 (homeobox B7)
- HSD11B2 (hydroxysteroid 11-beta dehydrogenase 2)
- IFITM1 (interferon induced transmembrane protein 1)
- IGHM (immunoglobulin heavy constant mu)
- IGSF6 (immunoglobulin superfamily member 6)
- IL17RB (interleukin 17 receptor B)
- IL2RB (interleukin 2 receptor subunit beta)
- LCK (LCK proto-oncogene, Src family tyrosine kinase)
- LITAF (lipopolysaccharide induced TNF factor)
- LUC7L3 (LUC7 like 3 pre-mRNA splicing factor)
- MAP2K6 (mitogen-activated protein kinase kinase 6)
- MMP12 (matrix metallopeptidase 12)
- MYBL1 (MYB proto-oncogene like 1)
- NANOG (Nanog homeobox)
- NAT1 (N-acetyltransferase 1)
- NELL2 (neural EGFL like 2)
- OLFM4 (olfactomedin 4)
- PCK1 (phosphoenolpyruvate carboxykinase 1)
- PGAM1 (phosphoglycerate mutase 1)
- PIP4K2A (phosphatidylinositol-5-phosphate 4-kinase type 2 alpha)
- PLCL2 (phospholipase C like 2)
- PLEKHB1 (pleckstrin homology domain containing B1)
- PLOD2 (procollagen-lysine,2-oxoglutarate 5-dioxygenase 2)
- PRF1 (perforin 1)
- PRKACB (protein kinase cAMP-activated catalytic subunit beta)
- PTMA (prothymosin alpha)
- RCAN1 (regulator of calcineurin 1)
- RGS2 (regulator of G protein signaling 2)
- RPS6KA1 (ribosomal protein S6 kinase A1)
- SCAF11 (SR-related CTD associated factor 11)
- SDC2 (syndecan 2)
- SON (SON DNA and RNA binding protein)
- SORL1 (sortilin related receptor 1)
- TCL1A (TCL1 family AKT coactivator A)
- TFF3 (trefoil factor 3)
- TGFBR2 (transforming growth factor beta receptor 2)
- THBS1 (thrombospondin 1)
- TIMM17B (translocase of inner mitochondrial membrane 17B)
- TMPRSS2 (transmembrane serine protease 2)
- TMPRSS3 (transmembrane serine protease 3)
- TOX3 (TOX high mobility group box family member 3)
- TPBG (trophoblast glycoprotein)
- TPM1 (tropomyosin 1)
- TRAC (T cell receptor alpha constant)
- TRBC1 (T cell receptor beta constant 1)
- TUBB2B (tubulin beta 2B class IIb)
- TUSC3 (tumor suppressor candidate 3)
- ZIC1 (Zic family zinc finger 1)
